# CPC003 HA1E 24H-cgk 733-10.0

Organism: Homo sapiens
Source: Enrichr library LINCS L1000 Chem Pert
Set type: genes differentially expressed after treatment with a drug or compound
Resource: https://clue.io/

Up-regulated or higher (128):
AARS1, ABCF2, ABHD2, ABHD4, ACTL7A, ADAM23, ADH5, AKAP9, AKR1C2, ALDH3A2, ANK2, ANKRD12, ANP32A, AOX1, APEH, APOBEC3G, APOE, ARID4B, ARID5A, ASRGL1, ATP2B1, BBLN, BTF3P11, C2CD5, CA4,
CACNA1I, CADM3, CALY, CASKIN2, CASP1, CCDC144A, CCL25, CD209, CD81, CDH3, CDHR1, CEP97, CLIP1, CLN3, CPA4, CRY2, CRYGB, CRYGC, CTF1, CTSL, CYP2W1, DAPK1, DCAF10, DKFZP434A062, DNMT3L,
DRD2, DSE, DTL, DYNC2LI1, EID1, EP300, ERLIN1, FAP, FBXL6, FBXO9, GAPDH, GLRA3, GNAT3, GPD2, GRID2, GRM4, GTSE1, GYS1, HDAC6, HSD17B11, HSPH1, HUNK, HUS1, IGHA1, IGHM,
IGHMBP2, IL1R2, IMPG1, INO80B, IRS1, ITGA8, ITGBL1, KCNMA1, KDM6A, KIF18A, MAPRE3, MISP, MRM2, NPAS2, NPM1, NPRL3, NR0B1, NR0B2, NREP, NRF1, NRG1, PCDH7, PHC1, PLPBP, PLS1,
PPP1CA, PPP2R2D, PRAF2, PTK2B, RAB3GAP1, RBM15B, RFC5, RPAIN, RRP8, SLC27A3, SMC1A, SNCA, SOS2, SYNGR3, SYTL2, TAF6, TAX1BP1, TBC1D1, THAP11, TJAP1, TRIM13, UBE2C, VCL, WASHC3, WNT6,
WSB1, YME1L1, ZNF329

Down-regulated or lower (130):
- CETN2 (centrin 2)
- AMOT (angiomotin)
- PLP1 (proteolipid protein 1)
- XBP1 (X-box binding protein 1)
- CPS1 (carbamoyl-phosphate synthase 1)
- ATP6V0E1 (ATPase H+ transporting V0 subunit e1)
- CDC20 (cell division cycle 20)
- TLCD3A (TLC domain containing 3A)
- HKDC1 (hexokinase domain containing 1)
- ACOX1 (acyl-CoA oxidase 1)
- STAMBP (STAM binding protein)
- CIZ1 (CDKN1A interacting zinc finger protein 1)
- POP4 (POP4 ribonuclease P/MRP subunit)
- B4GALT7 (beta-1,4-galactosyltransferase 7)
- CCL8 (C-C motif chemokine ligand 8)
- COPS8 (COP9 signalosome subunit 8)
- ARL3 (ARF like GTPase 3)
- GGA2 (golgi associated, gamma adaptin ear containing, ARF binding protein 2)
- AIMP2 (aminoacyl tRNA synthetase complex interacting multifunctional protein 2)
- FDFT1 (farnesyl-diphosphate farnesyltransferase 1)
- ATXN2L (ataxin 2 like)
- CIB2 (calcium and integrin binding family member 2)
- GNAI3 (G protein subunit alpha i3)
- AASS (aminoadipate-semialdehyde synthase)
- ACO2 (aconitase 2)
- DNPH1 (2'-deoxynucleoside 5'-phosphate N-hydrolase 1)
- ANXA11 (annexin A11)
- PRCP (prolylcarboxypeptidase)
- CD36 (CD36 molecule (CD36 blood group))
- SPAG7 (sperm associated antigen 7)
- EGFR (epidermal growth factor receptor)
- PSMD9 (proteasome 26S subunit, non-ATPase 9)
- GRN (granulin precursor)
- EP400 (E1A binding protein p400)
- EPS8L2 (EPS8 signaling adaptor L2)
- ARHGAP28 (Rho GTPase activating protein 28)
- BABAM2 (BRISC and BRCA1 A complex member 2)
- SLC5A6 (solute carrier family 5 member 6)
- BCLAF1 (BCL2 associated transcription factor 1)
- COL19A1 (collagen type XIX alpha 1 chain)
- GOLPH3 (golgi phosphoprotein 3)
- MIR9-1HG (MIR9-1 host gene)
- COCH (cochlin)
- CDK2 (cyclin dependent kinase 2)
- LYRM1 (LYR motif containing 1)
- ATP2C1 (ATPase secretory pathway Ca2+ transporting 1)
- RECK (reversion inducing cysteine rich protein with kazal motifs)
- CAMK1G (calcium/calmodulin dependent protein kinase IG)
- RGS2 (regulator of G protein signaling 2)
- DUSP22 (dual specificity phosphatase 22)
- CSPG5 (chondroitin sulfate proteoglycan 5)
- APC2 (APC regulator of Wnt signaling pathway 2)
- LDAH (lipid droplet associated hydrolase)
- BTRC (beta-transducin repeat containing E3 ubiquitin protein ligase)
- ADCY2 (adenylate cyclase 2)
- NUP62 (nucleoporin 62)
- CALR (calreticulin)
- PYY (peptide YY)
- BIRC2 (baculoviral IAP repeat containing 2)
- AICDA (activation induced cytidine deaminase)
- NOTCH1 (notch receptor 1)
- H4C4 (H4 clustered histone 4)
- DRAM1 (DNA damage regulated autophagy modulator 1)
- TMEM230 (transmembrane protein 230)
- GNB5 (G protein subunit beta 5)
- HCG4 (HLA complex group 4)
- ARID5B (AT-rich interaction domain 5B)
- GADD45B (growth arrest and DNA damage inducible beta)
- OGFRL1 (opioid growth factor receptor like 1)
- CEP57 (centrosomal protein 57)
- P4HA2 (prolyl 4-hydroxylase subunit alpha 2)
- ZNF10 (zinc finger protein 10)
- OXCT1 (3-oxoacid CoA-transferase 1)
- CD47 (CD47 molecule)
- CLPX (caseinolytic mitochondrial matrix peptidase chaperone subunit X)
- ESRRA (estrogen related receptor alpha)
- DNAJC9 (DnaJ heat shock protein family (Hsp40) member C9)
- CCDC59 (coiled-coil domain containing 59)
- RNH1 (ribonuclease/angiogenin inhibitor 1)
- TSKU (tsukushi, small leucine rich proteoglycan)
- CLTA (clathrin light chain A)
- LOXL3 (lysyl oxidase like 3)
- TMED10 (transmembrane p24 trafficking protein 10)
- NAXD (NAD(P)HX dehydratase)
- CBFA2T2 (CBFA2/RUNX1 partner transcriptional co-repressor 2)
- ATF4 (activating transcription factor 4)
- DNAJC22 (DnaJ heat shock protein family (Hsp40) member C22)
- LDLRAD4 (low density lipoprotein receptor class A domain containing 4)
- SLC2A6 (solute carrier family 2 member 6)
- DFFB (DNA fragmentation factor subunit beta)
- CDKN2D (cyclin dependent kinase inhibitor 2D)
- KCTD5 (potassium channel tetramerization domain containing 5)
- FAIM (Fas apoptotic inhibitory molecule)
- CSH1 (chorionic somatomammotropin hormone 1)
- KLF9 (KLF transcription factor 9)
- ACAA2 (acetyl-CoA acyltransferase 2)
- ERAL1 (Era like 12S mitochondrial rRNA chaperone 1)
- PXN (paxillin)
- COPZ1 (coat protein complex I subunit zeta 1)
- ETV5 (ETS variant transcription factor 5)
- COPZ2 (coat protein complex I subunit zeta 2)
- DDX3X (DEAD-box helicase 3 X-linked)
- ARFRP1 (ARF related protein 1)
- CA12 (carbonic anhydrase 12)
- BCL2A1 (BCL2 related protein A1)
- PPIL2 (peptidylprolyl isomerase like 2)
- EML4 (EMAP like 4)
- CACNG5 (calcium voltage-gated channel auxiliary subunit gamma 5)
- RAC2 (Rac family small GTPase 2)
- ASB1 (ankyrin repeat and SOCS box containing 1)
- DSG2 (desmoglein 2)
- ANGPT2 (angiopoietin 2)
- C11orf71 (chromosome 11 open reading frame 71)
- ARSD (arylsulfatase D)
- TENT4A (terminal nucleotidyltransferase 4A)
- BBX (BBX high mobility group box domain containing)
- COL2A1 (collagen type II alpha 1 chain)
- MAPKAPK2 (MAPK activated protein kinase 2)
- AKT1 (AKT serine/threonine kinase 1)
- BATF (basic leucine zipper ATF-like transcription factor)
- FNDC4 (fibronectin type III domain containing 4)
- KIR2DS5 (killer cell immunoglobulin like receptor, two Ig domains and short cytoplasmic tail 5)
- CCT8 (chaperonin containing TCP1 subunit 8)
- CACNG4 (calcium voltage-gated channel auxiliary subunit gamma 4)
- COX5A (cytochrome c oxidase subunit 5A)
- GHR (growth hormone receptor)
- APBB2 (amyloid beta precursor protein binding family B member 2)
- ASIC2 (acid sensing ion channel subunit 2)
- EEF1D (eukaryotic translation elongation factor 1 delta)
- BZW1 (basic leucine zipper and W2 domains 1)
